Organism: Homo sapiens
Source: Enrichr library LINCS L1000 Chem Pert
Set type: genes differentially expressed after treatment with a drug or compound
Resource: https://clue.io/

Up-regulated or higher (29):
ACTB ANXA2P2 AOX1 ARHGDIA ATG9A ATP2A3 ATP6V1C1 BCAT1 BCL6 BLK BLOC1S1 BUB1 CBX8 CREB3L1 CYLD FUBP1 GPER1 GYPA HCG4 HESX1 HNRNPA3 KIF5C KLF3-AS1 KLHDC8A NUP93
NXT1 PGM5 PIERCE1 PIN1

Down-regulated or lower (13):
- OGT (O-linked N-acetylglucosamine (GlcNAc) transferase)
- FASTKD5 (FASTK mitochondrial RNA regulator 5)
- ARL2BP (ARF like GTPase 2 binding protein)
- ID4 (inhibitor of DNA binding 4)
- ANKRA2 (ankyrin repeat family A member 2)
- LHX1 (LIM homeobox 1)
- SLC19A4P (solute carrier family 19 member 4, pseudogene)
- CNMD (chondromodulin)
- ARHGAP28 (Rho GTPase activating protein 28)
- RADX (RPA1 related single stranded DNA binding protein, X-linked)
- EPS8L2 (EPS8 signaling adaptor L2)
- CDKN1B (cyclin dependent kinase inhibitor 1B)
- ARHGAP35 (Rho GTPase activating protein 35)

Set: CPC008 VCAP 24H-kuc104137 kuc104137c-10.0
